NARF
Homo sapiens, CM4AI KOLF21J CRISPRi Gene Perturbation Atlas, Harmonizome

Up-regulated genes (199):
PDK4 MPIG6B SULT2A1 IFI16 OR10A4 SPAAR KIF21A C18orf63 SLC35E2B PSG3 NPFF NPAT B3GALT2 UTS2R RTP3 FAM151A C6orf89 ABCA10 GPD1 HNF1B DNAI7 GPR6 ALAS2 SLC5A8 NOVA1
COX6A2 PTPN20 C3AR1 MIF4GD RHCE DXO KCNU1 MOB4 ANKRD63 GATA3 MYH6 HHATL UGT2A1 SLC1A1 CCDC70 COPZ2 GLRA2 TMEM217 HLA-DQA1 FBXO47 UTS2 TCAP ADRA2A PLGLB2 GUCY2F
SPDYC TEX15 TMEM132D SRGN PRCP TINAG IDO1 ITIH2 TGM4 NUDT18 CLCA4 TMEM52B ERAP2 DUXB SLC6A12 CER1 CDSN PRDM7 GLOD5 MYL4 FAM9B CIMAP1B SPON1 KRT77 GABRP
RNF43 AIPL1 UGT1A8 THTPA WFIKKN2 CSTF1 LOC124905976 SPEM1 MS4A7 ESAM TMPRSS3 ACTR1A MFAP2 PROKR1 KPNA6 CMKLR1 VWA3B CLEC7A KLHL29 NRN1 ABCA4 IHO1 FOXS1 G3BP1 SERPINF2
PCDHGA11 GLT6D1 MSMP OXER1 VSX2 BMX MAB21L1 C2CD4A OSR2 PCDHB11 DUSP26 GOLGA8K TNFRSF9 OSGIN1 NLRP5 NET1 TBC1D13 DNASE1L2 CACNA1S SBF2 CEL TRIM31 H2BC1 BNC1 TPCN1
JAML PEAR1 TMDD1 RAG2 C12orf75 APOOL ABCC2 CELF3 ZDHHC7 ZNF705B ZNF831 KIAA2012 CASK ADIPOQ YPEL4 GRAP2 CAMK2A DNAL1 FNDC9 PRMT9 PF4V1 MPC2 DIPK2B IGFBP2 SLC52A2
FRG2C SSTR3 MMP3 ZNF791 TSPAN8 OR1R1 UNC5A ARL8A MSMB TRIQK SLC25A24 DNPH1 DYNAP MLN PET117 SLC25A12 PCDHB10 SDR16C5 CGB7 MAGEA2 NUTM2B SULT1C4 EGR2 LGI1 CD68
PPP5C TRPV5 CFHR3 COX4I2 CCDC17 EVI2A HMGXB4 PLA1A COXFA4L2 CFAP45 OTOP2 GFRAL FKBP7 NPY2R PABPC1L2A GDI1 PDE7B TMEM221 MORC1 TMEM82 TUBAL3 CLDN9 LECT2 GRP
